CRCGN010_HEPG2_24H:N02
Homo sapiens, Harmonizome dataset Carcinogenome Chemical Perturbation Carcinogenicity Signatures

dimethylnitrosamine 19.9 um perturbation at 24 h in HEPG2 (Carcinogenome)

Set type: small molecule perturbation
Association: gene-small molecule perturbation associations by differential expression of gene following small molecule perturbation
Measurement: gene expression by L1000 assay

Increased expression (19):
- MAP7 (microtubule associated protein 7)
- CIAO3 (cytosolic iron-sulfur assembly component 3)
- C2CD2 (C2 calcium dependent domain containing 2)
- PHKG2 (phosphorylase kinase catalytic subunit gamma 2)
- RELB (RELB proto-oncogene, NF-kB subunit)
- DDX42 (DEAD-box helicase 42)
- GPATCH8 (G-patch domain containing 8)
- GSTZ1 (glutathione S-transferase zeta 1)
- GNAI1 (G protein subunit alpha i1)
- GATA3 (GATA binding protein 3)
- CHN1 (chimerin 1)
- TIMM22 (translocase of inner mitochondrial membrane 22)
- LPAR2 (lysophosphatidic acid receptor 2)
- TNIP1 (TNFAIP3 interacting protein 1)
- SSBP2 (single stranded DNA binding protein 2)
- CYCS (cytochrome c, somatic)
- IKZF1 (IKAROS family zinc finger 1)
- TEX10 (testis expressed 10)
- TXNL4B (thioredoxin like 4B)

Decreased expression (20):
ST6GALNAC2 NT5DC2 CCNB2 IARS2 SLC7A5 OXA1L DNM1L HERPUD1 HACD3 PLK1 ARID5B PCNA FIS1 RRP12 MAPK13 LOC124907782 HMGCS1 RNF167 TM9SF2 CASP7
